Organism: Homo sapiens
Source: Enrichr library LINCS L1000 Chem Pert Consensus Sigs
Set type: genes differentially expressed after treatment with a drug or compound
Resource: https://maayanlab.cloud/sigcom-lincs/#/Download

Up-regulated or higher (244):
EMP2, ECI2, IFIT5, PSMB4, TYW2, CISH, HLA-DMB, PSMB8, LIN7C, RAD23B, LRRFIP1, GRAMD1C, ARL6IP5, CXADR, MS4A1, F2RL1, PDK4, UPK1A, CYB5A, COQ8A, SOSTDC1, FASTKD5, S100A8, STOM, IL6R,
ETS2, ADIRF, POLR2I, ZBTB16, ZNF432, TXNDC9, HSD11B1, BTG2, GNAL, PSTPIP2, TXN, UFM1, BZW1, LRP4, SELENOP, TGFBI, PDE1A, EIF5A, PLEKHF2, CFH, CXCL14, CCL21, ALCAM, FSD1, CASP1,
RPS27L, CR2, NETO2, ZBTB18, NOTCH2NLA, CXCL13, CASP6, CCL19, CCN3, VCAN, CH25H, ADH5, CYP4B1, TOB1, ZMAT3, LY75, MT1F, ADCY9, TMT1A, CRYBG1, BDH2, TXNIP, IL7R, CST3, APLP2,
CCNT2, CROT, MT1G, DST, MT1E, CPS1, HELLS, LSM5, RNF139, EHD3, ENOPH1, IL6ST, CCN1, CERS6, MUC2, DSE, NKG7, PSMB9, MFAP3L, KRT20, AKAP12, EPS8, MAPKAPK3, C4BPA, CYP2J2,
JADE2, PSAP, WDR41, SLC39A6, SCUBE2, VAMP5, AOX1, POLG2, ADGRA3, GADD45B, CACNA2D2, VDAC1, GSTT1, NAT1, EPHB2, LGR5, MET, CAVIN2, CTSC, TSPYL1, DKK3, CRIP1, SLC27A5, IFI30, CTSS,
LIPT1, TAP1, SGK1, SELL, MPO, ALDH7A1, NEBL, PON2, TYRP1, CELF2, CALML4, TSPAN8, ERBB2, PIK3C2B, MYCL, TCIM, COL4A5, MT1H, GRSF1, ZBED2, RGS2, DCPH1, UBE2E3, DACH1, HMGCS2,
MUC1, CD302, BMI1, GPRC5A, FBP1, SLC1A1, TSPAN13, FERMT1, SERPINA1, RANBP2, SAA4, CLU, SEMA3C, CASP2, SRPK1, CBR4, NNMT, PRPF40A, ARL5A, HOPX, NSUN6, AREG, ZNF318, MMP3, HBB,
SACS, GPA33, ADH1C, UGT2B28, CFI, SNX13, RETREG1, PLPP1, SEMA5A, AASDHPPT, LANCL1, NAAA, CDK6, SPON1, ZDHHC11, SFRP1, GAMT, MT1HL1, G3BP2, PER1, F2R, CES3, TSC22D3, BID, TMEM131,
CSGALNACT1, SLC39A8, CCP110, MAOA, SORD, FABP1, VDR, IFITM2, PPP1R3C, SLC30A1, MT1M, UTP3, CTSH, ITM2C, NEDD9, CYCS, USP7, PIK3IP1, PLCB4, CCND2, MAFB, PF4, REV1, S100A2, TMEM50B,
NRIP1, DEFA6, SESN1, CD9, CTBP2, RUFY3, GSPT2, SPOCK2, TRIM22, STUB1, COL14A1, MDFIC, FKBP5, AHR, NPEPL1, MYCBP, AQP3, SYBU, UST

Down-regulated or lower (246):
AACS, ACAT2, ACYP1, ADGRL2, AGAP1, AKR1B10, AKT3, ALDH1A1, APBB2, APOBEC3B, AQP5, ARG2, ARHGEF2, ASCL1, ASNS, ATF4, ATP6V1D, ATP6V1H, BAG3, BCAT1, BCL2L2, BSG, CALR, CARD10, CAVIN1,
CD200, CD248, CD34, CDC42EP1, CDC45, CHAC1, CHGA, CHGB, CHMP4A, CHST11, CLTB, CNN3, COL15A1, COL6A2, COL9A3, CPB1, CPE, CPNE1, CRABP2, CRCT1, CREB3L1, CRISP3, CSRP1, CSRP2, CST1,
CX3CL1, CYB561, DDIT3, DDR2, DFFA, DGAT1, DHCR7, DKK1, DLK1, DLX5, DNAJB1, DNAJB6, DPYSL2, EEIG1, EFNB2, EHD2, EIF1AY, EN1, ENG, EPHX1, FADS1, FADS2, FGFBP1, FGG, FLNA,
FMOD, FOSL1, FUT1, FUT8, FZD2, G6PD, GABRA5, GABRE, GABRP, GALNT6, GASK1B, GATA6, GEM, GLRX, GNA11, GNAS, GNE, GSTA1, HBEGF, HIC2, HK2, HMGCS1, HMOX1, HNRNPA1, HSPA1A,
HSPA6, HSPA8, IER2, IER3, IFI27, IFNAR1, IFRD1, IGFBP1, IGFBP4, INAVA, INSIG1, INSM1, JMJD6, KCNK3, KDM5D, KIF1B, KLK10, KLK11, KLK13, KRT14, KRT23, LAMB1, LDLR, LGALS3BP, LMO4,
LPIN1, LSS, LTF, MACF1, MAGEA3, MAP7, MAPRE2, MCM5, MDK, MEIS1, MEIS2, MFAP2, MGLL, MID1IP1, MMD, MSMB, MSMO1, MTUS1, MUC5B, NAPA, NES, NFE2, NKX3-1, NLRP2, NR1H2,
OAT, OLFML2B, OLFML3, PC, PEG3, PGD, PHGDH, PHLDA1, PI4KA, PITX1, PJA1, PLCXD1, PLD3, PLEKHM2, PLK1, PLK2, PLPP3, PLXND1, PMP22, PNMA1, PNMA2, PPP1R15A, PRAME, PRKCA, PROM1,
PRSS1, PRSS8, RANBP1, RBBP7, RBP1, RDH11, RGCC, RGS4, RNASE1, RNF19B, RPS4Y1, RTN2, RTN3, S100A7, S100P, SCD, SCRG1, SCRN1, SELE, SERPINB2, SERPINH1, SFN, SH3GLB2, SHISAL1, SHMT2,
SLC1A5, SLC2A3, SLC2A5, SLC3A2, SLC7A11, SLC7A7, SMAD1, SNTB1, SOBP, SOD3, SOX9, SPRR3, SQSTM1, STATH, STC1, STC2, STX1A, SUPV3L1, TCEA1, TCF4, TCN1, TCTA, TFEC, TFF2, TGFB1,
TIMELESS, TIMM9, TLK2, TLR4, TMSB15A, TNFAIP2, TNFRSF21, TOM1, TPM4, TRIB2, TRIB3, TRIP10, TRMT11, TTLL5, TXNRD1, VAT1, VEGFA, VGLL4, VLDLR, WSB2, ZC3H12A

Gene list: Naproxol
